Organism: Homo sapiens
Source: Harmonizome dataset Carcinogenome Chemical Perturbation Carcinogenicity Signatures
Set type: small molecule perturbation
Association: gene-small molecule perturbation associations by differential expression of gene following small molecule perturbation
Measurement: gene expression by L1000 assay

Increased expression (12):
- CXCR4 (C-X-C motif chemokine receptor 4)
- UBR7 (ubiquitin protein ligase E3 component n-recognin 7)
- KCTD5 (potassium channel tetramerization domain containing 5)
- VGLL4 (vestigial like family member 4)
- ACAA1 (acetyl-CoA acyltransferase 1)
- ALDOC (aldolase, fructose-bisphosphate C)
- DDR1 (discoidin domain receptor tyrosine kinase 1)
- COMP (cartilage oligomeric matrix protein)
- SIRT3 (sirtuin 3)
- DFFA (DNA fragmentation factor subunit alpha)
- TYW1 (tRNA-yW synthesizing protein 1 homolog)
- MMP1 (matrix metallopeptidase 1)

Decreased expression (16):
- ADH5 (alcohol dehydrogenase 5 (class III), chi polypeptide)
- ATF5 (activating transcription factor 5)
- CLPX (caseinolytic mitochondrial matrix peptidase chaperone subunit X)
- ANKRD10 (ankyrin repeat domain 10)
- GRWD1 (glutamate rich WD repeat containing 1)
- HMG20B (high mobility group 20B)
- POLR2I (RNA polymerase II subunit I)
- THAP11 (THAP domain containing 11)
- PPP2R3C (protein phosphatase 2 regulatory subunit B''gamma)
- ADI1 (acireductone dioxygenase 1)
- KRT14 (keratin 14)
- REXO2 (RNA exonuclease 2)
- CIAPIN1 (cytokine induced apoptosis inhibitor 1)
- BASP1 (brain abundant membrane attached signal protein 1)
- RPA3 (replication protein A3)
- GRB14 (growth factor receptor bound protein 14)

Gene set: CRCGN016_MCF10A.TP53.M_24H:J08
isopropyl-n-(3-chloro?phenyl)carbamate 32.93 um perturbation at 24 h in MCF10A.TP53.M (Carcinogenome)
